Gallopamil
Homo sapiens, Enrichr library LINCS L1000 Chem Pert Consensus Sigs

Set type: genes differentially expressed after treatment with a drug or compound
Resource: https://maayanlab.cloud/sigcom-lincs/#/Download

Up-regulated or higher (247):
CUL1, HSD17B4, USP18, NKX3-1, GINS2, LAPTM5, SELENOT, FRZB, TSPAN8, STEAP1, PROM1, CXCL8, WSB2, NR2F1, SH3BGR, AP2M1, PNOC, C2CD5, MAN1A1, LCN2, EDNRA, DRC9, AKR1C3, RPS5, BSPRY,
PACRG, CETN2, TUBB, AGPS, AMACR, PLOD2, EIF5A, TCF4, ZDHHC11, SYNE1, EFHC2, TNFAIP6, GUCY1A1, ANGPT2, PCLAF, CKB, CEACAM5, RHOBTB3, CALD1, BAALC, FGF13, DNTT, NXT2, PLEKHA5, PELI2,
PCOLCE2, TTC39A, TMEM45A, SPAG6, CYTL1, IFRD2, ACTA2, MAOB, SPINK2, MAGEB2, CD93, NEBL, SLC16A1, MMP1, TMEM268, CH25H, PRC1, SLC1A1, RAB5C, CRYM, SLC2A5, RGS1, LRRC31, SLC6A8, SNAP25,
ALDH3A1, COBL, CFAP20, TYMS, PDLIM3, ANXA6, PRUNE2, PRKD3, CASP2, PPP3CA, GALNT7, LRBA, BGN, PRKACB, SRC, DAZAP2, CXCL2, CENPU, ZBBX, NUSAP1, ZEB2, HMOX1, CSTA, MAPKAPK2, DHRS7,
MAGEA6, IL13RA2, GNAS, PALMD, PCBP2, BIN1, IL1B, MAGEA3, ARF3, SELL, MRPL40, MXRA7, PDZK1, MYRIP, CUX1, EYA1, GNAI1, IGFBP3, TGM2, SMAD1, FAR2, TDO2, MSX1, MCM6, PFKFB3,
EGFL6, KLF10, FZD1, KRT18, RBBP8, OXA1L, NFATC3, SFTPA2, AKR1B10, AGT, ABLIM1, PNMA2, MAP7, CLCN3, EPB41L1, CIAO3, ITPR1, CYCS, BBOX1, PPP1R3C, GOLM1, KCNJ16, SERPINA1, RBBP4, HNRNPL,
EYA4, GAPDH, NOS3, LIMCH1, IFITM3, MCM2, POMZP3, CHI3L2, COG7, SORBS2, HOPX, KRT14, GTPBP8, NUTF2, PCNA, MCM5, SLC39A8, COL3A1, PRDX1, PDE4B, ENG, HMGCS2, GREB1, PLN, RAMP1,
MSMB, HACD1, PON2, CYFIP1, ANG, FOXC1, COL5A2, NEFM, E2F2, MUC5B, TMEM47, NPY, CBFB, MLF1, TARBP1, LAT2, ERG, TAF15, COL7A1, AK1, ALOX5AP, LRP5, NME5, AMDHD2, NR0B1,
IL17RB, TNFAIP3, WASHC4, POU4F1, PPP1R16B, SLC22A4, LOX, CLDN10, SH3BGRL, MRPL42, STK10, APBB2, ITGA5, MEF2C, PFKP, MYLK, DPYSL3, DEPP1, CCL20, MYH11, BANF1, AK4, CES1, SPARC, SLC7A11,
SORD, GPI, LPP, AKAP12, TPPP3, HNRNPA0, BCL3, LTF, SLC44A4, UCHL1, RHOB, MBD2, GSTP1, FASN, CPS1, ALDH1A1, SHC1, PHYH, FMO5, MAGI2, BBOF1, HS3ST1

Down-regulated or lower (242):
WEE1, LGALS3BP, TRPS1, CNPY3, FBLN1, THAP12, GRAMD2B, MAPK13, PIK3IP1, FST, CXADR, TNC, ALG8, CITED2, TXNDC9, TSPAN4, IKZF1, CXCL10, CCR7, YIPF3, KCTD14, PRKCH, ACADVL, KLF5, RTN2,
LCK, DHRS2, OBSL1, CALM3, GHR, APOE, RSF1, EHD2, PPT2, SERPINE2, NR1H2, LPL, CDA, FZD10, CCN1, CTSV, APOC1, IFIT1, BST2, SEMA3G, PMEL, CXCL9, LITAF, S100A10, DSP,
GAB2, EGR3, CD44, RNH1, ZSCAN18, BIRC3, ZNF217, SORBS3, APOD, ANXA3, ACKR1, SDCBP, TNNT1, VTCN1, MXRA5, ASS1, MATN2, SOCS1, PTGS2, CD9, CD8A, BEX4, ACSL4, MMP9, SPAG9,
TIMP2, CA2, MDFIC, SCUBE2, SGK1, PLEKHF2, DLX5, CTSL, ITPR3, HMGA1, HAL, DOCK9, TFAP2C, CHIT1, ADCY3, SLIT2, DCSTAMP, NPTX1, FBP1, BEX3, CFD, CPVL, CPM, CCNL2, IGFBP4,
HOXD1, HSPA1A, BTN3A1, SMS, NR4A2, MRPL33, SEMA3B, FUT1, TGFBR2, MXRA8, MCTP1, NELL2, ZNF93, RND3, CDKN1C, HTRA1, IFITM1, NXN, CXCL14, SOX17, USP7, LBH, FABP4, SLAMF7, CAB39,
CLC, CXCL11, PRKAR2B, KIF14, CTSH, GPR37, ANXA1, FRAT1, POLG2, DNAJA3, NAV2, MMD, MMP19, BTG3, CILP, UCHL3, DLC1, ZNF331, IL18, ENY2, YME1L1, PLIN2, TPBG, UCP2, NFKB2,
TIMP3, IL7R, ALB, IPO13, NARS2, BCL11B, G0S2, GOLT1B, PIK3R3, SERPINH1, ARMCX2, CGA, SERPING1, PAK1, TXNIP, NCOA3, PLAT, CHAC1, IGFBP5, CR2, C7, ZBTB18, INHBB, CLNS1A, S100A6,
CUTA, NOTCH1, PRDX2, ISYNA1, LEF1, SRPK1, NSG1, NEU1, CD40, EMP2, KRT23, GREM1, SST, NOTCH2NLA, PSTPIP2, CD55, GLDC, PPBP, PF4, CLDN1, SLC19A2, MRPS16, HOMER2, STK38, EFEMP1,
TM6SF1, SOAT1, HBD, F2RL1, SPP1, HSPB6, IFI6, TGDS, MICB, CYP27B1, CLIC5, LAPTM4B, LYPD1, INPP5A, PNMA8A, PDK4, PCSK2, S100A4, CD2, SFRP1, OLFML2A, BCAM, TNFAIP2, TRIB2, LRP8,
CTSK, FKBP9, HLA-DOB, SORT1, SGCE, EDNRB, BAMBI, IFIT3, PSAP, PDCD4, THBD, GBP2, CAMK2N1, AAMDC, TOB1, OGFRL1, CDK5RAP3
